Gene set: adenosine phosphate-5359
Species: Homo sapiens
Database: Harmonizome dataset CMAP Signatures of Differentially Expressed Genes for Small Molecules
Set type: small molecule perturbation
Association: gene-small molecule associations by differential expression of gene following small molecule perturbation
Measurement: gene expression by microarray

Increased expression (97):
ABCA7, ALOX5, ALPG, ALS2CL, ANGEL2, ARC, ARTN, ATG3, ATP2B4, ATXN2L, CA12, CAMK2G, CAVIN1, CCDC85C, CDC14A, CDC14B, CEACAM6, CENPO, CEP164, COL8A1, CRYGC, CSTF2T, CTSF, CYP2A6, DOK4,
EGR3, EPN2, ERP44, EVI5, EXD3, EXOSC1, FGFR1, FRMD4B, GSDMB, HR, HRH3, HYAL3, IL27RA, IPO5, ITGB5, KCND3, KCNK10, KLF3, KRT15, KRT17, LAMP1, LRP5L, LRRC20, LZTS3, MAP2K6,
MAP4, MARK4, MINK1, MTA1, MYL4, NAG18, NALF1, NCF4, NFKBIB, OMG, OPRPN, PIGL, PIGQ, PILRA, PRB1, PRB3, PRELP, PRKCI, PSMD5, PTGDS, RECQL5, RELB, RNF126P1, RPLP2, S100A7,
SBF1, SCUBE3, SIX3, SLC12A8, SLC1A7, SLC30A5, SOCS1, SPINK5, STAG3, TACR1, TAOK1, TASL, TCF3, TEF, TMT1A, TRIP11, TTLL3, UNC93B1, USP20, VWA5A, ZBTB22, ZNF350

Decreased expression (99):
- ACAD8 (acyl-CoA dehydrogenase family member 8)
- ALDH1A3 (aldehyde dehydrogenase 1 family member A3)
- ANKRA2 (ankyrin repeat family A member 2)
- ANKRD40 (ankyrin repeat domain 40)
- ANKS1A (ankyrin repeat and sterile alpha motif domain containing 1A)
- ARHGAP12 (Rho GTPase activating protein 12)
- ARHGEF3 (Rho guanine nucleotide exchange factor 3)
- ATG4A (autophagy related 4A cysteine peptidase)
- BCORL1 (BCL6 corepressor like 1)
- C1orf115 (chromosome 1 open reading frame 115)
- CDC37L1 (cell division cycle 37 like 1, HSP90 cochaperone)
- CEMIP2 (cell migration inducing hyaluronidase 2)
- CEP70 (centrosomal protein 70)
- CLDN4 (claudin 4)
- CLK4 (CDC like kinase 4)
- CNNM4 (cyclin and CBS domain divalent metal cation transport mediator 4)
- COCH (cochlin)
- CRBN (cereblon)
- CRISPLD2 (cysteine rich secretory protein LCCL domain containing 2)
- CYB5R1 (cytochrome b5 reductase 1)
- CYP20A1 (cytochrome P450 family 20 subfamily A member 1)
- DNAJA2 (DnaJ heat shock protein family (Hsp40) member A2)
- EFNA1 (ephrin A1)
- EIF5A2 (eukaryotic translation initiation factor 5A2)
- EOGT (EGF domain specific O-linked N-acetylglucosamine transferase)
- FBXL15 (F-box and leucine rich repeat protein 15)
- FCHSD2 (FCH and double SH3 domains 2)
- GCHFR (GTP cyclohydrolase I feedback regulator)
- GHR (growth hormone receptor)
- GNL1 (G protein nucleolar 1)
- GPR137B (G protein-coupled receptor 137B)
- GTF2I (general transcription factor IIi)
- H2AC6 (H2A clustered histone 6)
- H3C10 (H3 clustered histone 10)
- HMGB3 (high mobility group box 3)
- ID1 (inhibitor of DNA binding 1)
- ID3 (inhibitor of DNA binding 3)
- JRKL (JRK like)
- MAP9 (microtubule associated protein 9)
- MCRS1 (microspherule protein 1)
- METTL4 (methyltransferase 4, N6-adenosine)
- MGST3 (microsomal glutathione S-transferase 3)
- MKNK2 (MAPK interacting serine/threonine kinase 2)
- MMP9 (matrix metallopeptidase 9)
- MPHOSPH6 (M-phase phosphoprotein 6)
- MPHOSPH8 (M-phase phosphoprotein 8)
- NDE1 (nudE neurodevelopment protein 1)
- NUP93 (nucleoporin 93)
- P2RX4 (purinergic receptor P2X 4)
- P2RY6 (pyrimidinergic receptor P2Y6)
- PACSIN2 (protein kinase C and casein kinase substrate in neurons 2)
- PDSS2 (decaprenyl diphosphate synthase subunit 2)
- PEX13 (peroxisomal biogenesis factor 13)
- PLAC8 (placenta associated 8)
- PLEKHO1 (pleckstrin homology domain containing O1)
- PLPP2 (phospholipid phosphatase 2)
- PMM1 (phosphomannomutase 1)
- PNRC1 (proline rich nuclear receptor coactivator 1)
- POGLUT1 (protein O-glucosyltransferase 1)
- POLR2J2 (RNA polymerase II subunit J2)
- POLR3F (RNA polymerase III subunit F)
- POP1 (POP1 ribonuclease P/MRP subunit)
- PRKAB2 (protein kinase AMP-activated non-catalytic subunit beta 2)
- PROCR (protein C receptor)
- PRSS8 (serine protease 8)
- PUS7L (pseudouridine synthase 7 like)
- QTRT1 (queuine tRNA-ribosyltransferase catalytic subunit 1)
- RASSF1 (Ras association domain family member 1)
- RIT1 (Ras like without CAAX 1)
- RLN2 (relaxin 2)
- RNASEL (ribonuclease L)
- ROBO1 (roundabout guidance receptor 1)
- RP2 (RP2 activator of ARL3 GTPase)
- SIRAL2 (SIR2 antiphage like 2)
- SLC27A6 (solute carrier family 27 member 6)
- SLC35A5 (solute carrier family 35 member A5)
- SLC38A10 (solute carrier family 38 member 10)
- SMAD5 (SMAD family member 5)
- SNHG20 (small nucleolar RNA host gene 20)
- SNX16 (sorting nexin 16)
- SPHK1 (sphingosine kinase 1)
- SPIDR (scaffold protein involved in DNA repair)
- SSBP2 (single stranded DNA binding protein 2)
- STBD1 (starch binding domain 1)
- SYNGR3 (synaptogyrin 3)
- SYTL2 (synaptotagmin like 2)
- TMEM38B (transmembrane protein 38B)
- TMSB15A (thymosin beta 15A)
- TRAPPC14 (trafficking protein particle complex subunit 14)
- TRMT13 (tRNA methyltransferase 13)
- TUBA3D (tubulin alpha 3d)
- VAV3 (vav guanine nucleotide exchange factor 3)
- VCPKMT (valosin containing protein lysine methyltransferase)
- VPS39 (VPS39 subunit of HOPS complex)
- WDR47 (WD repeat domain 47)
- YPEL5 (yippee like 5)
- ZMYM1 (zinc finger MYM-type containing 1)
- ZNF211 (zinc finger protein 211)
- ZNF226 (zinc finger protein 226)
